Chlorambucil-1540 uM in DMSO-Rat-Primary rat hepatocytes-1d
Rattus norvegicus, Enrichr library DrugMatrix

Set type: genes differentially expressed in rat or human cells and tissues after a compound
Resource: https://ntp.niehs.nih.gov/drugmatrix/

Up-regulated or higher (288):
Nsun2, Prps1, Adh1c, Psmd12, Fth1, Papolb, Kmt2b, Swi5, Utp3, Slc35f5, Psme2, Prodh2, Fetub, Cog2, Eif3h, Anp32a, Cox17, Ube2z, Cox18, Rad23b, Eif5, Fads3, Retsat, Akr7a3, Psmd5,
Prkci, RGD1561181, Spcs3, Papola, Pdia3, Mrps18b, Slc3a2, Rpl12, Rps6, Tubb4b, Csgalnact2, Dus1l, Dhrs1, Rraga, Tbca, Dynll2, Rnh1, Rhog, Rab11a, Apoc1, Hmox1, Cope, Ube2g2, Timcc, Osgin1,
Nr1h3, LOC302085, C13h1orf115, Cxcl11, Cldn3, Ndufb8, Trpm7, Stmp1, Use1, Ergic1, Acaa1b, Pgrmc1, Gc, Psma1, Emc3, Cldnd1, Glmp, Eef1g, Pts, Ciapin1, Dohh, Maml3, Sdc2, Acaa2, Lamtor1,
Npm1, Ybx1, Rps15, Nek9, Ppp3r1, Anapc11, Psmc2, Tuba1b, Araf, Ostf1, Psmb7, Tmed7, Rpl10a, Akr1c14, Sae1, Rpl10, Palm2akap2, Pnp, Cyp3a23-3a1, Msmo1, Psme4, Ndufaf8, Serpina10, Gfer, Kansl2,
Fez2, Exosc4, Rbm3, Mgat4b, Cisd3, Usp3, Atp5pb, Gstm1, Gclm, Prelid1, Slc25a20, Oser1, Cox5a, Adprs, Mrpl53, Rpl32, Uqcrh, Tnpo3, Srsf11, Kdelr1, Gstp1, Usp5, Timm8a1, Acta2, Vdac3,
Plrg1, Ftcd, Pelo, Tmem256, Odc1, Ran, Skap2, Kmt5a, Fam111a, Cisd1, Nop53, Pdrg1, Eml2, Isyna1, Tcp1, Ephx1, Atp5mc2, Mapk6, Coq4, Ndufb10, Dnajc3, Pkp2, Wdr45, Pnpla2, Irf7,
Dnase2b, S100a10, Pttg1ip, Akr1a1, Eef2, Mat2b, Cideb, Map2k5, Cidea, Ubqln1, Cycs, Baz1b, Tmem223, Fat1, Jagn1, P4ha2, Srrm2, Srxn1, Ddx50, Churc1, Agt, Ccng1, HSD3B, Nme1, Tspan31,
Arl6ip5, Mrto4, Bag3, Tmem50a, Rps3a, Copz1, Fabp1, Sars1, Mpp1, Tnfrsf12a, Uso1, Bri3, Smad5, Cyp2a2, Pmvk, Atp5po, Ptgr1, Dot1l, Phlda3, Lrrc42, Ang, Fbxo7, Rbis, Dnttip2, Shmt2,
Cd14, Rpl29, Gnpnat1, Psma4, Pgk1, Sod1, C1qbp, Mif, Gsta2, Psma6, Tmed9, Irak1, Wsb2, Nupr1, Lcn2, Tmed10, Lamp2, Srsf5, Jtb, Nr0b2, Serpina3m, LOC100125365, Osbpl9, Sephs2, Mterf4,
Eif2s2, Rheb, Apcs, Nek7, Lgals3, Wfdc2, Creld2, Ube2j2, Ddi2, Ntmt1, Eif4a1, Lypla2, Epcam, Bach1, Rps11, Gstt3, RGD1565157, Acox1, Clpp, Pgam1, Vdac2, Mrpl18, Rps10, Psmb3, Nit1,
Etf1, Rps17, Hspb8, Cdv3l1, Serpina3c, Ppa1, Ints13, Sdf2l1, Ppp1ca, Cyp2e1, Hspa8, Anxa5, Rhoa, Cybc1, Tsn, Ddx1, Bola1, Psme1, Map2k1, Psma5, Cxcl1, Lurap1l, Tmed2, Cr1l, Zwint,
Cdc42, Rpl35a, Vps29, Agrn, Mtmr11, Wbp1l, Atp5mc1, Eif2s1, Psmd13, Mtus1, Azgp1, Creg1, Abi1

Down-regulated or lower (312):
Lamtor2, Sec11a, Sf3b2, Ubl3, Gchfr, Itih4, Mtx2, Memo1, Mrps35, Nlgn2, Hmgn1, Tfrc, Slc38a4, Cib1, Ccn2, Net1, Ca3, Mrfap1, Nipsnap1, Nipsnap3a, Fundc1, Fmo5, Nudt21, Ptpn11, Dstn,
Vps51, Snrnp27, Copb2, Rpl6, Proc, Dis3l, Adora3, Arl6, Sdhd, Myadm, Trappc1, Hprt1, Gabarap, Dync1li2, Wdr83os, Zfp36l1, Sft2d2, Hexa, Mfn2, Rnpep, Rras2, Itih3, Ctsf, Myh9, Maob,
Tmpo, Lhpp, Nnt, Serpinb9, Acot13, Pabir1, Nme3, Dynlt3, Sox4, Sod2, Tceal9, Fads1, Prph, Aifm1, Urah, Stip1, Dnajc9, Wdr1, Mst1, Selenof, Cp, Txn1, Trak2, Pdlim1, LOC120101643,
Snx3, Brox, LOC685548, Ppp1r14a, Mrps23, Sdcbp, Slc6a18, Prpsap2, Bsg, Rps20, Gpx2, Pacc1, Btbd1, Btf3, Hif1a, Tars1, Enc1, Tcea3, Mrps33, Pcbp1, Atp5mc3, Gamt, Cstb, Slc40a1, Psenen,
Tagln, Ddx42, Hp, Adss2, Atp5f1d, Gnb1, Sypl1, Cnot7, Apoa1, Raly, Rnf130, Nr1h4, Decr1, Cyb5a, Prdx4, C4bpb, Ppp2cb, Cox7a2l, Stard7, Chchd3, LOC100910973, Glod5, C3, Ndufb5, Ddx6,
Ccdc28a, Cyp2c22, Coa5, Plpp2, Suclg1, Man2a1, Reep6, Stmn1, Mrps5, Prkra, Pon2, Fabp7, Rpl23, Psmc1, Cyp2c6, Cdh17, Chd7, Serbp1, Tmem222, Gpm6a, Laptm4b, A2m, Tpt1, Tsen34, Ebpl,
Glul, Bcap31, Atp5f1c, Tsc22d4, Bex3, Tm4sf4, Cops9, Cav1, Sub1, Ninj1, Spp2, Fam216a, Cd1d1, Ppif, Grhpr, Apoe, Plat, Arf4, Dcakd, S100b, Hmga2, Calm3, Ssr2, Ube2b, Rhoc,
Psat1, Akr1d1, Mier1, Clu, Gbe1, Arl8b, Dnpep, Gspt1, Col4a5, Ephx2, Ttyh3, Zfp644, Enpp3, Ccni, Park7, Rps19, Ddx54, Eif4e2, Manba, Pawr, Bkgd, Lrpap1, Slc25a3, Tacr1, Nme2,
Sorbs2, Cavin3, Dync1i2, Tpm4, Vmp1, Selenop, Poglut1, Anapc5, Furin, Tspan3, Mgmt, Aldh3a2, Pyroxd2, Banf1, Tmod3, Sorbs1, Rrp7a, Mbd3, Rnf128, Nrep, Acad8, Pgap6, Sh3bgr, Hsbp1, Skic8,
Gusb, Prkd3, C4bpa, Havcr1, Rpsa, Tagln2, Ckap5, Cdk11bl1, Ldha, Commd8, Dlat, Selenbp1, Pecr, Rnase4, Ndufb11, Cpb2, Snn, Tsc22d1, Ldhd, Wbp2, Srm, Fbxl5, Gpnmb, Tceal8, Cfi,
Mfge8, Tgm2, Snw1, Acta1, Cnn3, Upb1, Dusp2, Dnaja2, RGD1564906, Alb, Hnrnpk, Echdc2, Atp5f1a, Tgif1, Aopep, Dynll1, C2, Zfand6, C9, Cnn2, Arhgef7, Slc39a8, Plbd2, Nfe2l2, Rps8,
Tmem128, Dusp3, Prdx2, Orm1, Cmc1, Rnf5, Cdh1, Perp, Uba2, Ermp1, Plcg1, Cebpd, Rbbp7, Trappc13, Pmpca, Nap1l4, Nedd4, Marcksl1, Nptxr, Rbp1, Tes, Apoa2, Ccl2, Hnrnpm, S100a16,
Larp7, Npc2, Rarres2, Esd, Ndufa5, Pdlim5, Uap1l1, Carhsp1, UGT1A6, Popdc2, Ugp2, Inhbe
